# CRCGN015_MCF10A.WT.HP_24H:A22

Organism: Homo sapiens
Source: Harmonizome dataset Carcinogenome Chemical Perturbation Carcinogenicity Signatures
Set type: small molecule perturbation
Association: gene-small molecule perturbation associations by differential expression of gene following small molecule perturbation
Measurement: gene expression by L1000 assay

(4-chloro-2-methylphenoxy)acetic acid 106.59 um perturbation at 24 h in MCF10A.WT.HP (Carcinogenome)

Increased expression (19):
- ARID5B (AT-rich interaction domain 5B)
- AMDHD2 (amidohydrolase domain containing 2)
- GSTZ1 (glutathione S-transferase zeta 1)
- AAMDC (adipogenesis associated Mth938 domain containing)
- SLC25A14 (solute carrier family 25 member 14)
- CAPN1 (calpain 1)
- TIMM22 (translocase of inner mitochondrial membrane 22)
- PLEKHJ1 (pleckstrin homology domain containing J1)
- NR1H2 (nuclear receptor subfamily 1 group H member 2)
- ANKRD10 (ankyrin repeat domain 10)
- CXCL14 (C-X-C motif chemokine ligand 14)
- WDR7 (WD repeat domain 7)
- EMSY (EMSY transcriptional repressor, BRCA2 interacting)
- WIF1 (Wnt inhibitory factor 1)
- TIAM1 (TIAM Rac1 associated GEF 1)
- ARL4C (ARF like GTPase 4C)
- GAB2 (GRB2 associated binding protein 2)
- CCL24 (C-C motif chemokine ligand 24)
- PTK2B (protein tyrosine kinase 2 beta)

Decreased expression (22):
COG2, CBR3, KIF14, NGRN, MRPS2, DERA, DHRS7, SEC16A, BZW2, OXA1L, BASP1, EDF1, PCCB, SMC1A, XPNPEP1, CAB39, CLPX, ADH5, KDM3A, TSPAN3, ALDOC, MSMO1
